CRCGN016_MCF10A.TP53.M_24H:B10
Homo sapiens, Harmonizome dataset Carcinogenome Chemical Perturbation Carcinogenicity Signatures

chrysene 93.2 um perturbation at 24 h in MCF10A.TP53.M (Carcinogenome)

Set type: small molecule perturbation
Association: gene-small molecule perturbation associations by differential expression of gene following small molecule perturbation
Measurement: gene expression by L1000 assay

Increased expression (13):
INTS3, CARMIL1, NUDT9, SLC37A4, CCDC85B, CLNS1A, MELK, STK10, WDR4, CDT1, E2F2, PRR7, ZNF692

Decreased expression (11):
CCNB1 CNDP2 TM9SF3 RPA3 TLK2 TNIP1 SLC5A6 KIF14 THADA IL10RB SKP1
